# CPC006 SW480 6H-BRD-K25737009-40.0

Organism: Homo sapiens
Source: Enrichr library LINCS L1000 Chem Pert
Set type: genes differentially expressed after treatment with a drug or compound
Resource: https://clue.io/

Up-regulated or higher (103):
- IL13RA1 (interleukin 13 receptor subunit alpha 1)
- ARL6IP1 (ARL6 interacting reticulophagy regulator 1)
- RBKS (ribokinase)
- IGFBP1 (insulin like growth factor binding protein 1)
- NREP (neuronal regeneration related protein)
- ARHGAP11A (Rho GTPase activating protein 11A)
- CCL25 (C-C motif chemokine ligand 25)
- CDK16 (cyclin dependent kinase 16)
- DGCR11 (DiGeorge syndrome critical region gene 11)
- ENSA (endosulfine alpha)
- ARID5B (AT-rich interaction domain 5B)
- BCLAF1 (BCL2 associated transcription factor 1)
- PHGDH (phosphoglycerate dehydrogenase)
- GPR107 (G protein-coupled receptor 107)
- NR4A2 (nuclear receptor subfamily 4 group A member 2)
- AK2 (adenylate kinase 2)
- DCAF11 (DDB1 and CUL4 associated factor 11)
- BCAT1 (branched chain amino acid transaminase 1)
- SMYD3 (SET and MYND domain containing 3)
- GRIN1 (glutamate ionotropic receptor NMDA type subunit 1)
- MELK (maternal embryonic leucine zipper kinase)
- HUNK (hormonally up-regulated Neu-associated kinase)
- TAF1D (TATA-box binding protein associated factor, RNA polymerase I subunit D)
- PTPRC (protein tyrosine phosphatase receptor type C)
- UTP14A (UTP14A small subunit processome component)
- ADH5 (alcohol dehydrogenase 5 (class III), chi polypeptide)
- CCDC59 (coiled-coil domain containing 59)
- CEP68 (centrosomal protein 68)
- MRM2 (mitochondrial rRNA methyltransferase 2)
- CLN8 (CLN8 transmembrane ER and ERGIC protein)
- GUF1 (GTP binding elongation factor GUF1)
- LAP3 (leucine aminopeptidase 3)
- KCNJ12 (potassium inwardly rectifying channel subfamily J member 12)
- INHBE (inhibin subunit beta E)
- P2RY13 (purinergic receptor P2Y13)
- FBXL12 (F-box and leucine rich repeat protein 12)
- ZNF148 (zinc finger protein 148)
- RGS9 (regulator of G protein signaling 9)
- HUS1 (HUS1 checkpoint clamp component)
- CHD8 (chromodomain helicase DNA binding protein 8)
- INF2 (inverted formin 2)
- MOG (myelin oligodendrocyte glycoprotein)
- EXT1 (exostosin glycosyltransferase 1)
- XBP1 (X-box binding protein 1)
- CASP1 (caspase 1)
- IGF1R (insulin like growth factor 1 receptor)
- ARHGAP33 (Rho GTPase activating protein 33)
- HNF4G (hepatocyte nuclear factor 4 gamma)
- BSPRY (B-box and SPRY domain containing)
- CD44 (CD44 molecule (IN blood group))
- PTMA (prothymosin alpha)
- ATP6V0A1 (ATPase H+ transporting V0 subunit a1)
- AFF1 (ALF transcription elongation factor 1)
- HSP90B1 (heat shock protein 90 beta family member 1)
- AAGAB (alpha and gamma adaptin binding protein)
- NR2E3 (nuclear receptor subfamily 2 group E member 3)
- KIF18B (kinesin family member 18B)
- CLU (clusterin)
- KLHL9 (kelch like family member 9)
- AQP1 (aquaporin 1 (Colton blood group))
- CYLD (CYLD lysine 63 deubiquitinase)
- IGFBP2 (insulin like growth factor binding protein 2)
- PSMA7 (proteasome 20S subunit alpha 7)
- RB1 (RB transcriptional corepressor 1)
- CENPC (centromere protein C)
- NPFFR1 (neuropeptide FF receptor 1)
- BEX4 (brain expressed X-linked 4)
- SH3BP5 (SH3 domain binding protein 5)
- ATP11A (ATPase phospholipid transporting 11A)
- PVR (PVR cell adhesion molecule)
- CALU (calumenin)
- MIA2 (MIA SH3 domain ER export factor 2)
- CLDN7 (claudin 7)
- CLIP1 (CAP-Gly domain containing linker protein 1)
- NPRL3 (NPR3 like, GATOR1 complex subunit)
- MARS1 (methionyl-tRNA synthetase 1)
- ADAMTS7 (ADAM metallopeptidase with thrombospondin type 1 motif 7)
- COL10A1 (collagen type X alpha 1 chain)
- LILRB3 (leukocyte immunoglobulin like receptor B3)
- DICER1 (dicer 1, ribonuclease III)
- YRDC (yrdC N6-threonylcarbamoyltransferase domain containing)
- ARHGAP35 (Rho GTPase activating protein 35)
- PLCE1 (phospholipase C epsilon 1)
- UBQLN2 (ubiquilin 2)
- NEU2 (neuraminidase 2)
- OXA1L (OXA1L mitochondrial inner membrane insertase)
- FOXC2 (forkhead box C2)
- FMO2 (flavin containing dimethylaniline monoxygenase 2)
- BAZ2A (bromodomain adjacent to zinc finger domain 2A)
- EIF3G (eukaryotic translation initiation factor 3 subunit G)
- HOMER2 (homer scaffold protein 2)
- PPM1H (protein phosphatase, Mg2+/Mn2+ dependent 1H)
- TERF2IP (TERF2 interacting protein)
- C11orf71 (chromosome 11 open reading frame 71)
- ARID4B (AT-rich interaction domain 4B)
- RTN3 (reticulon 3)
- ADAMTS8 (ADAM metallopeptidase with thrombospondin type 1 motif 8)
- CEP104 (centrosomal protein 104)
- PTK2B (protein tyrosine kinase 2 beta)
- TG (thyroglobulin)
- PRCP (prolylcarboxypeptidase)
- ANXA2P1 (annexin A2 pseudogene 1)
- TJAP1 (tight junction associated protein 1)

Down-regulated or lower (64):
ABI2, ADAM17, ADCK2, ADM, AFM, ALDH9A1, ALDOA, ANP32A, AOX1, AP3S2, APPBP2, ARMH3, ASS1, ASXL2, ATF4, ATXN7L1, B3GALT2, B4GALT3, BMP7, BPIFA1, CAPG, CCDC7, CD207, CDH2, CETN3,
CLEC1B, CMA1, COLGALT2, DFFB, DKC1, DPT, DRAP1, EIF5B, ELP4, ENDOU, FRS2, FZD1, GNA11, GNAQ, GP9, H2BC5, HEATR1, ICAM1, IL15, INPP1, INPP5D, KAZN, KDELR2, LHX2, MAPKAPK5,
NUMA1, PIN1, PLXNC1, PMAIP1, PRB1, RAB11FIP2, RFPL2, SBSPON, SDHAF3, SSTR3, TOP2A, TOR1A, WASHC3, ZNF443
